Gene set: DHFR
Species: Homo sapiens
Database: Enrichr library LINCS L1000 CRISPR KO Consensus Sigs
Set type: genes differentially expressed after knockdown, knockout, mutation or overexpression of the named gene
Resource: https://maayanlab.cloud/sigcom-lincs/#/Download

Up-regulated or higher (249):
NBN MGP CAV2 PALLD DEPP1 CD163 TIMM9 LTBP2 LAMC2 MCL1 ASXL2 PPARG SMYD2 MT1G GALNT3 SLC6A14 CAST COL11A1 FERMT1 ARL4A GPRC5A ANXA3 SAT1 TGM2 MT1X
TPST2 CHPT1 GLUL CXCL12 RFNG DST FKBP5 TBL1XR1 IMPDH2 FXYD3 MARCO AKAP12 VEGFD SERINC5 IL18 SPATA2L MAN1A1 SH3YL1 AZIN1 TARBP1 RPS6KA2 ANXA2 ZNF706 PRSS3 AMIGO2
MRPS33 SPRED2 NAP1L1 SOX9 GSN NEBL FABP5 IRS1 KLHL24 MDM2 ISG20 STOM DNASE1L1 SPRY2 SERPINA3 CRYBG1 ALCAM RIPK2 EGFR PER1 RARRES1 ARMCX3 KRT19 EIF5 DUSP6
MT1H ISLR CHRDL1 ZFP36L2 KRT18 STN1 PCBD1 IGFBP2 ACTB SOX4 CXCL13 MXRA7 NT5E SPTBN1 SLC35E3 SLC2A5 DUSP4 LXN PHLDA1 STC2 PIK3IP1 DALRD3 CFD GALNT1 ERMP1
KAT6A KLF9 TAOK3 ZFP36 ZMAT3 CYP1B1 ABLIM1 SERPINB1 S100P SEL1L3 OSR2 NPIPB3 GEM ADIRF SMURF2 MT1E SRGN SMC1A SPTLC2 TMEM135 ZNF91 CEACAM6 UBE2J1 TRIB2 TBX3
TUBB6 EPCAM TRIB3 HMGCS1 DRAM1 ADAMTS5 RCAN1 SPOCK1 LMCD1 TRIM22 RAI14 INPP4B DSG3 RNASET2 RPS26 MT2A SERPINB5 EIF2S3 LRP10 NFIB RAB11FIP1 PIK3CA EIF4B FABP4 RGCC
NCF2 MAGEA6 MAPKAPK2 TMEM106B MT1F SERPING1 ATP6V1G1 KCTD3 CRK PFDN4 PLP2 TRIM8 XPNPEP1 ACTA2 CARMIL1 RPL14 HMGA1 CTSB COCH ZNF185 SASH1 SH3GLB1 NMD3 RAB29 VAT1
KLHDC2 TSPYL5 INHBA EPS8 CCN2 TFDP1 MSMO1 SYT1 KIAA0040 TACSTD2 GRB7 TRIM29 SMAP1 MT1HL1 HSPA1A CRTAP JUN SPR AREG MAGEA3 LRP8 RRAGD ELF3 NR2F2 SGPL1
CD38 CSTA PTGIS PRPS2 CYP1A1 SLC12A2 SFRP4 DNAJC10 ITGB4 ATP6V1C1 DPEP1 FEZ1 ALDH1A3 STK39 MAB21L2 EMP1 CLDN3 CEACAM5 RHOB RFC5 CNDP2 PRPF4 MYO1B SLC35A3 CTTN
GPD1L MET GPX2 DMAC2L OLFM4 APOD C1QB FGF13 PTHLH SMAGP ALDH5A1 HCK GSTZ1 GMCL1 UQCRH ANOS1 SCD HSPD1 SLC31A2 ZNF586 NMB DDX21 SESN1 KRT81

Down-regulated or lower (247):
AAMDC, ABHD6, ACSL4, ACSM3, ACTC1, ADAM23, ADGRE1, AFP, AHSG, ALDH3B2, ALDOA, ANKRD11, ANP32E, APLP1, APOA2, APOB, APOBEC3A, APOBEC3B, APOC3, APOH, ARG1, ARHGAP45, ATP2B2, ATP8A1, AURKA,
AURKB, AZGP1, BAD, BAMBI, BANP, BCAT2, BCHE, BCL11B, BEX4, BSG, BST2, BTBD3, C4BPB, CALR, CAPN3, CCL20, CD1E, CDA, CDCA3, CDH19, CDKN1C, CEBPA, CEP70, CERK, CGA,
CHAC1, CHN2, CKAP4, CKB, CLC, CLTB, COL1A2, COL4A5, COL9A3, CPB1, CPVL, CREB1, CTNNAL1, CX3CR1, CXCL14, DCT, DDX60, DEGS1, DHRS2, DMD, DSC1, DSG1, EIF1AY, EMX2, ENO1,
EPB41L3, EPHA4, ETFB, EXT1, FABP7, FAM13B, FASTKD3, FCGBP, FGA, FGG, FGL2, FLG, FOLR1, FST, GAS2, GBP1, GFOD1, GNA15, GOT1, HAL, HERC6, HLA-C, HLA-DQA1, HMG20B, HMGN3,
HMGN5, HPGD, HPN, HSD17B2, HSPB1, HSPB8, IDO1, IFI44, IFI44L, IFI6, IFIT1, IFITM1, IGF2BP3, IGFBP1, IGHMBP2, IMPA2, ISG15, ITGA4, ITM2A, KCNE4, KDM5D, KIF20A, KRT1, KRT10, L1CAM,
LCN2, LGALS2, LGALS3BP, LIMCH1, LMO4, LPAR6, LRP2, LTF, LUC7L3, LUM, LY6E, MAN2A1, MAOA, MB, MCM5, MCTP1, MOXD1, MSRB1, MTRR, NAPA, NAV2, NCAM1, NDN, NDRG1, NELL2,
NIT1, NPTX2, NPY1R, NRCAM, NUSAP1, NVL, OAS1, OLFM1, ORC1, OS9, OXCT1, P3H2, PAFAH1B1, PCK1, PDZK1, PDZK1IP1, PEG3, PFKL, PGC, PHGDH, PKM, PLAC8, PLOD2, PMEL, PNOC,
PODXL, POLR2E, POLR2I, PON3, PPP2R3A, PRG2, PRKACB, PRKAR2B, PRUNE2, PSMC4, PSRC1, PTTG1, PTTG1IP, RBP1, RBP4, RCAN2, RCBTB2, REEP1, RIPK4, RPS4Y1, RTN2, RTN3, RXRA, S100A4, S100A7,
S100B, SAMSN1, SCGB1D2, SCGB2A1, SDF4, SEC24A, SERPINA7, SERPINB2, SLC26A2, SLC27A3, SLC47A1, SLPI, SNCA, SOSTDC1, SOX10, SPEN, SPINK1, SPINK5, SST, STMN2, SV2B, TARDBP, TBCB, TCEAL9, TDO2,
TECR, TENT4A, TF, TGFB1, TIMM22, TMEM158, TMEM45A, TMSB15A, TNNC1, TPI1, TRAPPC3, TSPAN12, TUBA4A, TYRP1, UBR4, UGT2A3, UGT2B17, UGT2B28, UQCRC1, VNN1, WFDC1, ZFP36L1
